Gene set: Nebivolol
Species: Homo sapiens
Database: Enrichr library LINCS L1000 Chem Pert Consensus Sigs
Set type: genes differentially expressed after treatment with a drug or compound
Resource: https://maayanlab.cloud/sigcom-lincs/#/Download

Up-regulated or higher (249):
A2M, ABCA8, ABLIM1, ACAT2, ACTA2, ADD3, ADH1B, ADH5, ADI1, AGR2, AK4, AKR1A1, AKR1B10, ALB, ALDH1A1, ALDH3B2, ALDH5A1, ALDOB, ANGPT1, ANO1, ANXA1, AP2B1, AQP1, AQP9, ARG1,
ARHGDIB, ARHGEF3, ATXN1, AUH, BBOX1, BEX1, C1R, C1RL, C1S, CA2, CCND2, CD200, CD59, CDC14B, CDC20, CDCA4, CDH3, CDO1, CEACAM1, CFI, CHD7, CHEK1, CHEK2, CHI3L1, CHST15,
CLDN10, CLDN8, CLIC5, CNN3, CPM, CRABP1, CRABP2, CRYBG1, CTNNAL1, CTSO, CYCS, DACH1, DAD1, DEPP1, DGLUCY, DHRS3, DHTKD1, DIPK1A, DKK3, DMD, DNAJC9, DPYSL3, DRC9, DSP, E2F2,
ECI2, EGR3, EHF, EIF1AY, EIF2AK1, ELP5, EMX2, EPCAM, ERAP2, ERG28, ERGIC2, ETNPPL, FABP1, FABP4, FAM171A1, FCGBP, FERMT1, FGF1, FKBP5, FZD3, GALNT12, GATM, GGCT, GGH, GJA1,
GLB1, GNAI1, GNAS, GOLM1, GPM6A, GPM6B, GPX7, GRAMD2B, GSTA1, HEPH, HMGCS1, HMGCS2, HOMER1, HSP90AA1, HSPA2, ID3, ID4, IDH2, IFI16, IFI27, IGFBP2, IGFBP6, IL13RA2, IL1A, IL2RG,
ITGA6, ITPR2, KCNJ16, KCTD12, KLK10, KLK5, KRT14, KRT5, LGALS4, LIPG, LPL, LTF, MAOB, MAPK13, MAT2B, MCL1, MDH1, MDK, METRN, MGP, MGST3, MMP1, MMP12, MMP7, MMP9,
MREG, MRPS16, MSLN, MSMO1, MXI1, MYRIP, NDP, NDUFA3, NDUFA8, NEBL, NEDD9, NFIB, NGRN, NPY1R, NTRK2, NUDT4, OGN, PAH, PCK1, PCP4, PDE4B, PDGFD, PDGFRA, PDZD2, PEG3,
PER3, PLAT, PLAU, PLGRKT, PLPBP, PLPP3, PLSCR4, PMP2, PNKP, PODXL, POSTN, PPP1R13B, PPP2R5C, PREPL, PRKCA, PRKCH, PRKD3, PSIP1, PTGIS, PTHLH, PTPRO, PTPRZ1, RAD23B, RAPGEF4, RBP1,
RFTN1, RGCC, RNF14, RPS4Y1, RPS5, S100A10, S1PR1, SCG5, SCRG1, SDC1, SERPINA3, SERPINA5, SERPINE2, SFRP1, SLC12A1, SLC26A3, SLC4A4, SMC2, SPARC, SPARCL1, SPCS1, SPINK1, SPP1, SRPX, ST14,
ST6GAL1, STIMATE, STOM, TACSTD2, TARBP1, TECR, TF, THBS2, TMEFF1, TNIP1, TP53I3, TSPAN5, TSPAN8, TUBB2A, UBE2E3, UCHL1, UGT2B28, UGT2B4, UMOD, UNG, YME1L1, ZFP36L2, ZNF22, ZNF410

Down-regulated or lower (242):
ABCC5, ACSL1, ACTA1, ADA, ADAMTS1, ADARB1, ADRB2, ADSL, AGRN, AKR1B1, ANKRD10, AP1S2, ARHGAP17, ATP2A2, ATP2B1, AXL, BCL7A, BPIFA1, BTBD3, C1QA, CBFA2T3, CBS, CCDC59, CCDC86, CCDC92,
CCL19, CCNB1, CCNB2, CD4, CD55, CD83, CDC42BPA, CDKN2A, CDR2L, CFD, CGA, CITED2, CKM, CNPY3, COL1A1, COL6A2, COL6A3, COTL1, CPA3, CRISP3, CST3, CTBP1, CTBP2, CTSH, CTSZ,
CXCL2, CXCL3, CYP1A2, CYP26A1, CYP2A6, DDAH1, DEGS1, DENND5A, DES, DGKD, DIP2A, DLC1, DLGAP4, DMBT1, DMPK, DMXL2, DPT, DST, EEF1A2, EHD1, ENTPD4, EREG, EXT1, FBLN1, FBXW12,
FLNC, FOXF1, FSD1, FUT1, GABRE, GADD45A, GALC, GATA2, GCH1, GNG11, GRAMD4, GUCY1A1, HAUS2, HBB, HDC, HGF, HIC2, HSPB8, IARS2, ICAM1, IL32, IL6, INA, INPP5A, JMJD6,
JUP, KCNK3, KCNS3, KLK2, KLK3, KRT13, LAMA5, LDB3, LDOC1, LIMCH1, LOXL2, LSM5, LTBP4, LXN, LYZ, MAP7, MAZ, MB, MCAM, MCF2L, MFSD1, MICAL1, MLPH, MOK, MRPL9,
MTCL1, MYL1, NAIP, NBL1, NBPF10, NFAT5, NFKB2, NFKBIE, NNMT, NOP56, NOTCH1, NPAS2, NUPR1, NVL, OGFRL1, OPHN1, OSBPL8, PAN2, PDE10A, PDE4D, PFDN4, PFKL, PGGHG, PHLDA1, PHLDA3,
PKIG, PKN1, PLEKHM1, PLK2, PLXNB2, PMP22, POLR1D, PPL, PRPF4, RAB17, RAB31, RAB32, RAP2B, RBM34, RELB, REV3L, RGS16, RGS5, RND3, RNF19B, RPRD2, RTN2, S100A11, S100A9, SAMD4A,
SASH1, SCD5, SCO2, SCUBE2, SDC2, SERPINF1, SEZ6L2, SGK1, SIK1, SLC16A6, SLC24A3, SLC25A13, SLC25A14, SLC29A1, SLC34A2, SLN, SMPDL3A, SPON2, SPRY2, SRC, SSBP2, STC1, STC2, STEAP3, STK26,
STS, STUB1, TBL1X, TCL1A, TENT5A, TFPI, TFPI2, TGFBI, THAP11, TJAP1, TNC, TNFAIP2, TNFRSF10B, TNFRSF21, TNNC1, TNNC2, TNNI2, TNNT1, TPBG, TPSAB1, TPSB2, TRIM44, TRIO, TRIOBP, TSPAN4,
TTN, TUBB6, UGCG, UPK3B, VASP, VEGFA, WSB2, XYLT1, ZBTB18, ZCCHC8, ZDHHC17, ZMAT3, ZNF160, ZNF512B, ZNF652, ZNF721, ZZEF1
